FBLN5
Homo sapiens, Harmonizome dataset LINCS L1000 CMAP CRISPR Knockout Consensus Signatures

fibulin 5. The protein encoded by this gene is a secreted, extracellular matrix protein containing an Arg-Gly-Asp (RGD) motif and calcium-binding EGF-like domains. It promotes adhesion of endothelial cells through interaction of integrins and the RGD motif. It is prominently expressed in developing arteries but less so in adult vessels. However, its expression is reinduced in balloon-injured vessels and atherosclerotic lesions, notably in intimal vascular smooth muscle cells and endothelial cells. Therefore, the protein encoded by this gene may play a role in vascular development and remodeling. Defects in this gene are a cause of autosomal dominant cutis laxa, autosomal recessive cutis laxa type I (CL type I), and age-related macular degeneration type 3 (ARMD3). [provided by RefSeq, Jul 2008] (NCBI Entrez Gene Database, 10516)

Link: https://ncbi.nlm.nih.gov/gene/10516
Set type: gene perturbation
Association: gene-gene associations by differential expression of gene A following perturbation of gene B
Measurement: gene expression by L1000 assay

Increased expression (250):
RPS4Y1, IFITM1, LCN2, MAL, CXCL13, BAMBI, MMP9, GPX1, EIF1AY, SAT1, PCNA, SNAP25, KDM5D, RGS10, ATF3, BLTP2, CEMIP, FN1, DNAJC12, LTB, IKBKE, SNHG32, ITM2C, CD3D, DSP,
COL2A1, MT1F, ASRGL1, CAMK2N1, QPCT, ASNS, ECM1, OLFM1, CLDN10, ELF3, MT1E, RMND1, PSAP, CD52, C1S, ADM, ZMAT3, NQO2, PSAT1, SLC4A4, TGFBI, RAB13, SLC44A4, MRPS16, BPHL,
IFI6, SOD2, SLC16A3, TNC, MT1G, CXCL8, SLC16A6, PTGS2, SERPINE2, MPHOSPH8, MMP11, TCIM, CTSS, GSTO1, SLC14A1, ZKSCAN1, ID3, LSM1, TALDO1, CCL20, STAT1, MUC5B, NEFH, FTH1, TSPAN12,
BAG1, FXYD3, ATP6V1B2, BIRC3, PTGES, IFITM3, BPGM, BEX4, TMEM14B, ASH2L, CLEC11A, MZB1, NPTXR, DMTF1, DDX3Y, COG2, CYBA, FAM171A1, IPO7, IFITM2, LRRC15, ETHE1, IRF7, BBLN, CHKB,
RANBP9, CTSB, AOC1, LRP4, BUD23, STEAP1, CDKN1A, SORD, ATP6V1F, C1R, BUD31, H2AC6, CCK, TSC22D1, H2AC25, WNT5A, DNAJC15, PGGHG, CRK, LYRM4, TFPI2, RHOB, MXRA5, MSMB, TEX10,
GUSBP3, CXCL1, GPX4, MICAL2, DLX2, KRCC1, NAXD, INHBA, S100A2, KRT23, VOPP1, TRAPPC3, SERPINB6, COL7A1, WNT5B, KLK3, HOXB13, MMP12, RPS5, LOXL2, TNIP1, SLC26A2, DDIT4, COL6A3, TP53,
TADA2A, TIMP1, TNFSF10, CP, FERMT1, EIF5A, POLR2J, SERPINB9, PLPBP, AKIRIN1, GDF15, SATB2, TCF7, ACP3, ISG15, PKIG, IER2, COG7, IFT20, TSPAN1, PRDX2, BIRC2, FOXF1, ASS1, MACROH2A2,
CYP3A5, CSTB, EIF4EBP1, PTGDS, NBR1, SOWAHC, FOXF2, POU2AF1, C3, CLDN4, ATP9A, IFI44L, EIF4A3, PDZK1IP1, RCAN1, IL7R, VWA5A, COMP, TXNDC9, SCNN1A, ALG5, FABP5, SEPTIN11, H2BC5, NT5E,
FAIM, ADD3, NRIP3, MUC16, MRPS18B, LY96, HLA-B, ITGAV, COL6A2, APIP, CLDN3, CRLF1, RRS1, CFB, EIF3I, RPS27L, NCK1, INTS6, SMOX, LCK, RHOBTB3, CITED2, ARPC3, BCL2L1, GNPTAB,
ST18, CIRBP, ITK, MX1, MRPS31, TNFAIP3, GSTZ1, MT1HL1, PSMD13, RAMP1, DNAJB9, ZNF91, TXN, CEACAM7, PSMB8, RPP40, KDM7A, SYNJ2, HLA-E, DDHD2, PCID2, NKX3-1, AQP3, ZC3H13, GTF2H5

Decreased expression (249):
XIC, ADGRL2, TSPYL5, CCNB1, RGS5, ITGAM, SFRP1, PLN, PDGFD, TCN1, ANK2, PON3, MATN2, FHL1, SYNM, TGFBR2, CD36, PTGER4, GSTA1, KIF14, ALCAM, RNPS1, OLFML2A, SOX11, ADH1B,
ZNF512B, NES, TENT5A, TTN, ACLY, DIPK1A, COL4A5, NETO2, DPYD, AREG, MEIS2, HEY2, ADAMTS5, DMD, COL14A1, SETBP1, CDH5, SORL1, FABP4, APOLD1, ANXA3, CTSG, SRPX, GATM, HMGCS1,
PBX1, IGF2BP3, SLC75A1, ADGRF5, AKR1C3, KRT81, DKK1, PCDH17, GPD1L, GOLGA8H, RAPGEF5, STK26, SCGB2A2, PLXNC1, RNASE1, MYH11, THBS4, G6PD, PIP, LAMP5, GPC3, CYP4B1, SCGB1D2, CHRDL1, NOTCH2,
PDZD2, WT1, ADGRL3, CHSY1, C2CD5, ENPP4, SHCBP1, LGR4, KLHL41, F13A1, DLK1, VLDLR, IDI1, DES, LCP1, MFAP5, ZNF395, PDLIM1, ZBTB18, ELOVL5, MGAM, LMOD1, TNS1, FLT1, PDZK1,
TNNC1, ARL4A, PALMD, SGCE, FASN, APOD, OGN, ADGRL4, TLE4, APBB2, MS4A4A, SEMA3C, NLGN4X, PBX3, GAB2, TIMM9, MTCL1, FCGR2A, NELL1, CCL8, GRB7, KLK5, ECT2, TNNT1, TPBG,
PFKP, EML1, MAGEA3, SFRP4, SLC3A1, HLX, FKBP4, EMCN, PLS1, FOSL2, SPRY1, WDR37, PCDH9, PCP4, KDR, SLC27A3, SRRM2, NOTCH2NLA, P2RX1, HCRT, BICC1, TMT1A, ETFA, PEG10, CFD,
TMED5, EDNRB, SORBS1, RAD51AP1, VSIG4, TLN1, MAF, TAGLN2, PIGB, THBD, FXYD1, VEGFD, SVIL, SLIT2, IRS1, SLC25A46, CCL2, APOB, PHYH, ACSL1, NR2F1, AADAC, HMGN3, MYBPC1, ASPM,
HYOU1, HPGD, ENPEP, ZWINT, PPL, CAPN6, TM4SF4, ABCA8, NOTCH3, ARNT2, CDC42, MMP2, ANXA1, NIT1, AGR2, PSME4, RERE, GATA6, CKM, CAV2, CYBRD1, FRY, FABP7, ZNF589, VWF,
PDGFRL, LAMA2, GULP1, SLC2A5, TENT4A, INHBB, SOS2, SAMD4A, NCAM1, ITGA7, PTPRE, REEP1, KCNK1, SNTB1, UVRAG, HIC2, MYOT, TFF3, ERG, DPYSL2, DYRK2, PCOLCE2, TGFBR3, RDX, ZMIZ1,
NIBAN1, HSPB8, SUB1, CADM1, RNF128, GAREM1, TPM3, PLS3, DMXL2, IL18, PMP22, RARA, PLP2, CALCRL, SNX7, ETNK1, ZBTB16, TMSB15A, SERBP1, TCF7L1, GOLGA8A, APOA1, TP63, AZU1
